# proxymetacaine

Organism: Homo sapiens
Source: DSigDB
Evidence: expression signature from Connectivity Map microarrays

Down in PC3 cells (1):
FAM131A
